Set: CPC006 HEC108 6H-nsc 95397-10.0
Species: Homo sapiens
Database: Enrichr library LINCS L1000 Chem Pert
Set type: genes differentially expressed after treatment with a drug or compound
Resource: https://clue.io/

Up-regulated or higher (32):
ABCA1, ATXN1, BNIP3, CAD, CLCNKB, CMAS, CYCS, DBP, DEFB1, DICER1, ERGIC3, GOLT1B, GYG2, HHLA1, IFNA14, IL16, KRT31, NR0B1, NR0B2, NR2E3, NR3C1, PCLAF, PMAIP1, PTK2B, REEP5,
SMYD3, SYNRG, TOX4, UBR7, VEGFA, XK, YIPF1

Down-regulated or lower (37):
- AIMP2 (aminoacyl tRNA synthetase complex interacting multifunctional protein 2)
- APOC4 (apolipoprotein C4)
- ARHGAP25 (Rho GTPase activating protein 25)
- ARTN (artemin)
- ASS1 (argininosuccinate synthase 1)
- BLOC1S1 (biogenesis of lysosomal organelles complex 1 subunit 1)
- BZW1 (basic leucine zipper and W2 domains 1)
- CCDC40 (coiled-coil domain 40 molecular ruler complex subunit)
- CCND2 (cyclin D2)
- CD6 (CD6 molecule)
- CDC40 (cell division cycle 40)
- CERS4 (ceramide synthase 4)
- CGREF1 (cell growth regulator with EF-hand domain 1)
- CHST3 (carbohydrate sulfotransferase 3)
- COL2A1 (collagen type II alpha 1 chain)
- DENR (density regulated re-initiation and release factor)
- EHD1 (EH domain containing 1)
- FBLN1 (fibulin 1)
- FN3K (fructosamine 3 kinase)
- GOLPH3L (golgi phosphoprotein 3 like)
- GRB10 (growth factor receptor bound protein 10)
- GREM2 (gremlin 2, DAN family BMP antagonist)
- GZMH (granzyme H)
- HESX1 (HESX homeobox 1)
- IGF2BP2 (insulin like growth factor 2 mRNA binding protein 2)
- IKBKB (inhibitor of nuclear factor kappa B kinase subunit beta)
- KYAT3 (kynurenine aminotransferase 3)
- MAN2B1 (mannosidase alpha class 2B member 1)
- ODAD2 (outer dynein arm docking complex subunit 2)
- PLEKHM1 (pleckstrin homology and RUN domain containing M1)
- RAD50 (RAD50 double strand break repair protein)
- TAF1A (TATA-box binding protein associated factor, RNA polymerase I subunit A)
- TOP2A (DNA topoisomerase II alpha)
- ZNF783 (zinc finger protein 783)
- ZNF79 (zinc finger protein 79)
- ZNHIT6 (zinc finger HIT-type containing 6)
- ZSCAN12 (zinc finger and SCAN domain containing 12)
